# CRCGN017_MCF10A.WT.HP_24H:K23

Organism: Homo sapiens
Source: Harmonizome dataset Carcinogenome Chemical Perturbation Carcinogenicity Signatures
Set type: small molecule perturbation
Association: gene-small molecule perturbation associations by differential expression of gene following small molecule perturbation
Measurement: gene expression by L1000 assay

curcumin 33.7 um perturbation at 24 h in MCF10A.WT.HP (Carcinogenome)

Increased expression (1000):
TBPL1, HMOX1, KCTD5, CHIC2, AP1G1, BAG3, DHX29, FRS2, LIN37, TERF2IP, KLHL21, SNIP1, FASTKD5, ABHD6, ARC, ID2, C6orf89, ZNF222, PMAIP1, HSPA1L, RNMT, ARID4B, TP53BP2, MON1B, TXNL1,
PPP1R15A, DNAJB4, TIMP2, ZNF394, SNX11, WIF1, KLHL26, HSPA6, HIVEP1, PPP2R5E, ZNF136, DNAJB9, SNAP25, ZNF668, AFF4, MAD2L1BP, GATA3, ZNF227, ARMCX5-GPRASP2, IST1, ZFPM1, CNGA3, ZNF197, TICAM1, DGKE,
KHDC4, CRYBA4, H2BC12, ZNF10, POLR3F, MACO1, TFIP11, FOS, CPEB3, RSRC2, GCC1, DDX25, VCPIP1, CDKN2AIP, RFX4, SIRT4, TM9SF2, GMEB2, ZNF79, ZNF175, TLR7, RALA, AOC2, ZNF442, CDKL3,
LRCH1, ATG101, DNAJB1, ZNF225, UBQLN2, CEMIP2, GHR, CPLX3, NAALAD2, GEMIN7, RDH16, KDM5A, ADCYAP1R1, R3HCC1L, MYRIP, FSCN2, CEP152, LOC105379278, RGSL1, ZMYM5, SLC38A12, ZNF235, ELL, ZNF426, ZBTB6,
OR1D4, RNF25, ZNF780A, OSBP, COL11A1, AMBN, ZNF557, RGS2, SLCO1C1, DCAF13, NABP1, TRAF6, ULBP1, SHH, CNOT4, NEU2, TEX10, MCOLN1, TBP, RNASE7, FSHR, CIRSR, ETV3, UFD1, PLA2G15,
PYHIN1, KPNA5, LGI1, CT55, HSD17B6, VSIG2, RPA4, ERO1B, ABL2, CACNA2D1, TSGA10, ZNF350, FGF8, PHAF1, RPE65, KITLG, PAF1, ZNF613, ZNF155, EIF2AK3, SCG3, MYL9, LOC128125814, PKD2L2, LMO1,
GRK3, AZU1, DOK2, GPR50, ALKBH1, FGD2, ZNF345, TRIM23, KCNV2, ZNF473, TAF13, H2BC3, CCDC121, CLDN14, RAB30, FETUB, TCEANC2, ZNF254, PDE7B, TNFRSF11A, ACSM5, PDE12, PRDM9, TIGD6, TDRD1,
RBMXL2, GOLGA6B, CTNNA2, ABCD2, ZNF287, USH2A, HAO1, XIAP, PADI4, KRT12, OSGIN1, NEUROG3, TRIM49B, TTPA, ZNF34, CDH20, DNAAF8, H2BC11, UCP1, MSX2, PBOV1, SPATA17, GAN, PPP1R2C, TRIM3,
COPB2, TMOD2, CSRNP3, PECR, TCP11, ZNF432, KMT2D, ZW10, SSTR1, IL23A, KCND2, CHRNA10, TEX12, PRAMEF10, UGT2B10, PRTN3, HBP1, AIPL1, CYP7B1, OLR1, NTN3, CTAGE1, UBQLN3, SEC24D, SNAI1,
ZNF550, TACR3, GJA9, IFNA6, SUCO, ZNF821, ZPBP, H2BC9, WASF3, TAS2R4, PCDHB8, IRGC, NRDE2, LDHAL6B, PCDHGA11, ANKS1B, BICD1, ITFG1, SLC4A1AP, FAM13C, NUP58, POU3F4, NR2C2, FGF16, POM121,
ZNF764, ODR4, ZNF778, ZFP36, HERPUD1, ALOXE3, GP5, HSPA8, TBX3, ZNF549, NAA16, ZNF214, SUPT5H, COLEC12, BTG4, PCDHB1, ZFP2, EMILIN2, TCP10L, PURG, KDM4D, NPHP1, BRDT, TNF, MAGIX,
PARD6B, COLEC10, GLP2R, ZNF8, EIF5A2, OR2W1, TBR1, ATP6V1B1, TSSK2, MMP8, USP36, AANAT, TXNL4B, TRPM8, TLL1, GAGE1, MAGEB3, ZNF660-ZNF197, TEX15, GPATCH2L, DAB2, FPGT-TNNI3K, ATP1B2, ARK2N, ZNF304,
IFNA2, LOC100996750, KNL1, RFPL1, NFKB2, ADARB2, KRT33B, ZNF460, CNTNAP3B, GLRA1, GSG1, MFAP1, H2AB2, ARHGEF26, GABRG3, TAS2R7, ALAS1, PRH1-TAS2R14, VSX1, ENTPD7, UGT2B4, SPATA31C1, BCO1, CD80, ANKRD37,
RFPL3, PGK2, MTRF1L, MORC1, PPM1D, GPR25, SOX14, MFAP3L, GNRH1, SLC25A31, PPEF2, SPATA2, GTPBP10, GPR75, BTNL2, GATA2, PTPN21, EXO5, WRNIP1, DNAJC3, TBCEL, IFNW1, PPP4R3B, GPR22, CA5A,
MAGEC3, NME8, TRAPPC6A, LMTK2, RPS6KB1, SCN11A, ZKSCAN5, VN1R1, CNGB3, MAP7, CBLL1, MAP1LC3B, NOX3, CFHR5, NR1I3, ZNF415, CYP7A1, AGBL3, VPS50, GPR176, RSPH6A, GP6, PCDHGA1, ST8SIA2, KCNJ14,
ANKRD12, STON1-GTF2A1L, SENP5, PREX2, TEP1, RHD, TSPO2, GABPB1, KLK15, TMEM223, RLF, YOD1, CRB1, MNDA, CNKSR2, KRT35, DAO, RND1, TSSK1B, IMPG1, EMSY, GNGT1, IFRD1, ELANE, NPY2R,
NUCB2, ZNF674, CHRNB3, ADGB, TEX13A, MXD1, ZNF682, CCDC30, CLK3, F9, SAMSN1, CRX, FICD, HSPA1B, PCDHGA3, PLGLB2, DPP4, GPATCH1, IMPG2, MYH15, SOX18, AKR1C4, PRKRIP1, GRK4, ADAMTS2,
ZNF407, CD5L, TSBP1, F13B, IKZF3, SPICE1, SPIN2A, UBXN7, SLC25A30, SEMA3D, MRPS18C, ALX4, NMBR, OSER1, LIFR, HTR5A, DENND4A, PLEKHS1, CDY1, CYLC2, SSX1, SPATA6L, FRK, GYPE, SLC35F5,
SP4, NOSIP, GADD45B, MOCS1, HNF4G, H1-1, GPR85, ZNF780B, GFPT1, THPO, TOR1AIP2, ADH1A, HYAL4, ABCG2, SLC9A3, DIS3, ERBB4, RBPJL, LCOR, HOXB8, DNAJC28, LILRB5, CFAP43, PAGE1, TEF,
TBCC, HS3ST3B1, SEC24A, CAB39L, SYNJ1, NPBWR2, ILRUN, C2CD2L, TUFT1, ASCL3, AP4E1, SERINC1, SLC39A7, KLHL1, ATF3, ZNF93, OTC, CHRNB4, ETV2, ZNF362, TEX28, OR12D2, ZNG1A, SLC4A5, ZNF391,
TNN, SAP30BP, TRPC5, IFNA5, H2BC4, PRM2, MMP9, PLA2G2F, RBM22, GNAT2, CCDC144A, PDE6C, ACOXL, BMP8A, KCND1, STAB2, KLK14, CCDC87, GLRA3, RPGRIP1, FEZF2, MS4A2, VEZT, ANP32D, CBARP,
MYNN, ADAM29, SAGE1, GCM2, EXOC6B, RAD21L1, ESS2, OPN1SW, ANO2, DNAI4, ZBTB3, AIFM2, DGKB, SUV39H2, ASPHD1, PKDREJ, KCNA1, RFPL2, PPEF1, MCF2L2, POU4F2, CYSLTR1, GRIK4, ADGRG3, H1-2,
LPA, RAPSN, ZNF234, WNT1, JADE3, SQSTM1, GOSR2, NEUROD4, SMG8, ANKRD7, ARL4C, TAS2R8, CFAP68, ZIC4, RASA4B, TMC7, ADAM20, AGTR2, ZSCAN26, DRD3, OR2B2, SLC19A3, DCX, ASXL3, TXNRD1,
PCDHGA10, FGF23, ZNF157, ARHGAP6, RNF32, GPR45, GTF2B, DOCK10, TNP2, RFX3, PON1, GRIA1, KCNG1, GSC2, WBP4, IL9, QPCTL, ZNF80, DNASE2B, ARR3, NAXD, CD101, RAB40A, BEGAIN, SPO11,
CPNE2, TEX14, COL19A1, HPS5, BMP2K, IFNA8, DAZL, MBTD1, OVOL3, JMJD6, SRP14, CCKAR, ADCY10, CNGA1, RNF17, ZSCAN2, SPACA1, PSG2, TLX1, SYNC, GRID2, P2RX2, FGF5, OR2J2, CDC14A,
ZNF81, BRAF, IBSP, CYLD, ZBTB33, CDK11A, CCL16, TMF1, EYA3, UTS2, MROH9, TAF1C, GUCY2F, ASCL2, H3-4, MLNR, ADAM18, THAP9, CD37, HSPH1, SKIL, TNR, IFT70A, GALR1, ADRA1B,
ZNF132, LUZP2, GYS2, TRPC3, HINFP, BTBD7, OMP, DNAJC6, FN3K, MTMR7, GBX2, DDX4, TLX2, OPRM1, ZNF142, TULP2, ZNF573, CRYBA1, PAX4, SEPTIN4, PSORS1C1, EMC10, SEMG2, ZNF701, OR2F2,
RYBP, ZNF212, MAGEB1, FKRP, GNRHR, CLCN6, C8A, MYCT1, GPR32, ANKRD34C, BLZF1, CCNL1, TAS2R16, HDAC5, KCNAB3, CSF2RA, SEC14L4, SH3TC2, SNTG1, PDE6H, ZNF571, TAS2R9, CYP2C19, PRLR, KCNH6,
TRPM3, KRTAP9-9, ZNF492, FGF22, CCDC181, ABCB11, SCN8A, NOL10, RBM48, SPAM1, MINAR1, ZBTB43, DDX49, MYF5, ZNF493, TEC, RXFP3, CMKLR2, MSH4, KLHL25, ABHD4, CEACAM8, ASTN1, PRND, OR7E24,
NEUROG2, HCRTR1, FBXO31, ANGPTL3, PLEKHA8, GPC5, CDK3, GRIN2D, MMP24, HTR1D, ZNF675, ADAM21, ZNF471, GLRX, HCN2, APPBP2, LSG1, GOLT1B, KLK10, ATXN3L, RBM12B, PHC3, C5AR2, FGF20, MMP10,
ZNF154, C8G, DIAPH3, RGL4, FCAR, LRP1B, KLHL24, TUBD1, MAGEB4, NPC1, H4C7, PITPNM3, AGRP, BTG1, JHY, SMR3A, ZXDA, TRHDE, GRIN2A, PLA2G4C, PAX8, KCNJ10, SCRT1, GPR15, PF4V1,
NTSR2, GRIA4, ADRA1A, BMP2, PPFIA2, DOT1L, USP47, FOLH1, APLNR, NTN1, CD2AP, MIER2, PODNL1, OR2J3, AFM, HLX, IFNA1, SLC7A2, SART3, BRS3, TPO, KRTAP1-3, NR6A1, LGALS13, EMX1,
TSC22D2, MGAM2, SNED1, CDX4, MPL, ERMAP, SHCBP1L, POU1F1, TTC21B, HID1, EFNA2, CYSLTR2, NGFR, KATNA1, NPAS1, ZCCHC2, PELI1, TAS2R3, ZNF223, CRISP2, RUNDC3B, NOP53, CADM1, PPP1R13B, ABCC9,
TLL2, MTNR1A, WDR33, TP73, ZNF529, OR7A10, ADRA1D, PLSCR2, SLC44A1, OTUD7B, NACA2, PLEKHO2, CD4, OR3A1, PIWIL2, ZSCAN12, KCNIP1, TMEM242, CABP2, H2BC17, HTR1E, LOC124907012, SLC2A14, SIGLEC6, TRIM36,
FAM135A, RAP1B, IL33R, TBC1D30, CCDC169-SOHLH2, RHCE, BMP15, BPI, GALR2, OR7C1, NPVF, UST, GNL2, KIF24, KRT34, HHLA2, FOXE3, STIMATE, ZNF224, DBF4B, ZNF440, MYBPH, INSL5, CLCN5, CRYGA,
EFR3B, HCFC2, CCL3L3, PIGA, HRH4, NDRG4, HMGN5, ELAVL4, ATP2B3, ZNF331, PEX5L, SCIN, UBXN1, WNT16, KSR1, AKAP17A, HBS1L, CCL15, CYTH3, DPP6, GNAT1, PACC1, PCDHA3, ZNF143, LECT2,
BCL2L10, DRD1, ZC2HC1C, FPR1, ADAM2, ATP6V0D1, GPR173, PAPOLB, ENPP1, PDE11A, GK2, FUT1, VPS53, POU6F2, COQ8B, MLLT1, FBXW10B, HTR1B, IER5, PTGS2, MTMR10, CFHR3, CCDC40, NPC1L1, SMAD9,
PHOX2A, RAVER2, PIK3C3, UBA52, BET1L, DLX2, MYEF2, ZNF44, CYP2C8, ZBTB39, EPCIP, LINC02854, GFI1B, TNFRSF10D, PCDHGA8, ERG, ZNF292, TRMT9B, KCNA4, MMP27, RASL10A, ZNF14, ACTL6B, WNT6, OLAH,
STAM2, IFT54, CRYGD, FAM163A, CLEC5A, RIOK3, PDYN, TULP1, PIWIL1, CNGB1, PPARGC1B, FMO3, P2RY4, CASS4, FOXD2, PAX7, RMC1, WSCD1, CSDC2, ZNF45, UFM1, KCNA10, OR2B6, ZNF500, ZNF280B,
MOK, TAF11, CD83, P2RX3, FEV, GAGE8, SHOX2, LOC124900193, NOCT, ZNF16, DNAH17, DMRT1, NAP1L2, QSER1, CACNA1G, EFCAB6, NCAM2, OR11A1, PPP4R4, OR2H1, LYZL6, GTF2IRD2B, BRSK2, RIMS1, APOA2

Decreased expression (975):
COG2, CDC20, IARS2, ANXA7, AKT1, TIMM9, CCNB2, UQCR10, TARBP1, GLOD4, GALE, CDC25B, INTS3, POLE2, PGM1, SLC25A46, MYC, LDHD, HOXA5, FABP5, DDIT4, STUB1, UBE3C, PSMG1, TOP2A,
MAPK13, PLK1, CD58, KIF20A, CCNA2, STMN1, CNDP2, BLVRA, RUVBL1, NIPSNAP2, CDK4, SKIC2, B4GAT1, BLCAP, CDK1, PCBD1, ACTR1B, PPA2, C2CD5, DCK, ELOVL6, MRPS2, RPS6KA1, MRPL19, KRT14,
LPGAT1, ACP6, RRAGA, NNT, SUV39H1, MSMO1, STAMBP, PCNA, NUP85, DERA, ITGAE, LYPLA1, STK25, CSK, APPL1, LBR, DSG2, RFX5, C1QBP, ACOD1, TAC4, DLGAP5, OXA1L, LRBA, RPA3,
TSEN2, CPNE3, MTG1, TLCD3A, PRMT5, SDHB, SPAG7, AMDHD2, CENPA, NIPSNAP1, CDCA4, HADH, PLGRKT, PFAS, HEATR1, TUBB6, COA3, PRPS2, CISD1, TMEM43, ANAPC1, BIRC5, LRPAP1, CD81, PSMB8,
PPIC, ADO, SKIC8, PYGL, SLC35F2, TSKU, PARP4, GFUS, PARP1, ATRAID, SYPL1, CCNB1, MAD2L1, SACM1L, NT5DC2, SLC25A11, DHRS4, INF2, XPC, TRIP13, APEH, KIF14, PMS1, MICALL1, COMMD8,
LAGE3, NSMCE4A, SIGMAR1, TMEM168, CREG1, AKR7A2, CCT5, THYN1, ASF1B, CRTAP, TMEM134, STXBP1, KIF4A, NPM3, TMX1, MSRA, HMG20B, MRPL3, GET1, MRPS16, TACC3, STOML2, PSME1, PBK, OXCT1,
DPH2, ZNF185, BACE2, TSPAN6, TDP1, STN1, ADI1, DEPDC1, ABCE1, NUP93, HAUS4, SLC41A3, COASY, CDKN3, COQ2, GNPAT, TP53, LSM2, DDB2, HMMR, MRPS7, GCSH, OAT, CRYZ, SESN1,
TMEM126B, FKBP3, COMMD10, PPP2R1A, MSN, PLCB3, CLCA2, IGF2BP2, RPL39L, MRPL15, CDCA3, ST6GALNAC2, MDH1, TMEM109, CTDNEP1, DDX10, SDR39U1, TGFBR2, SNX17, ETFB, ITGB3BP, MAPKAPK3, CHMP6, ALG6, CIB1,
CD320, NME3, NFKBIA, AMZ2, AURKA, PCYOX1L, NIT2, ADGRE5, SCGB1D1, ZDHHC6, MAPK9, NELFB, MST1R, AGPAT5, RALGDS, UROS, PITRM1, RPP38, TBC1D9B, FXN, TMEM106B, TUBG1, S100A2, TM9SF3, RAB4A,
PIMREG, GEMIN4, CCT7, SDHAF3, AAAS, ZMYM3, LY6D, ISOC1, ZNF672, HMGB3, TASOR, MPHOSPH9, ARL6IP4, XPNPEP1, ACTN1, SPPL2A, SNX24, DTYMK, CHMP4B, CCDC90B, NFU1, POLR2I, RANGRF, UBE2E3, PPP4R1,
TSPAN3, ACYP1, APOO, PLS1, UBE2C, PIP4K2B, CNOT7, GIT1, PDHB, MRPL58, SMYD2, ADH5, TSPAN14, PRKDC, NMU, NSMAF, CHEK2, DDX54, KDM3B, HSD17B11, DARS1, CTBP1, RSAD1, HSPBP1, SLC22A5,
SLC30A9, LGALS3BP, DCPS, SCAP, MGST2, TFDP1, UCKL1, DDHD2, FDFT1, CTSC, FSTL1, MCM3, AIMP2, EVL, TTLL12, EBNA1BP2, SLC37A4, NUCKS1, GSTP1, CDC123, DUS1L, RNF103-CHMP3, MRPL12, ENTR1, IGFBP6,
FPGS, PFN1, CKAP2, IMPA2, CEP55, CLTB, RNPEP, AASDHPPT, WDR77, PPM1F, IFT52, IDE, MAP3K6, TIA1, DMAC2L, TSEN34, JPT2, NCAPH, ASAH1, CKLF-CMTM1, IDH3A, TMEM165, OXLD1, MED24, ADSL,
ZNF83, ASAP1, ACSL5, HMGN4, CCNG1, DCTPP1, ZFAND1, HDAC2, ASPM, PAFAH1B3, PPIP5K2, PRPF8, NUP133, VRK1, FGFBP1, LAMTOR2, TTC19, SPATA20, DDX46, TROAP, TFB1M, HMGN3, R3HDM2, ESD, APRT,
ACY1, ACTA2, UBP1, MTX1, ECI2, NME4, DLAT, BTN3A2, MRPL33, TCTN3, PADI3, SEMA4D, CTDSP1, DCTD, MAT2A, NECAB3, LRFN4, VBP1, UBE2M, RYK, NCKAP1, THOC7, PIGK, DENND2D, CNIH1,
REEP4, SPTSSA, PRMT3, UCK2, S100A3, OLA1, PRKCH, GALNT12, NUP205, PCCB, GEMIN2, UQCRC1, METTL1, TRIM44, NEIL3, HDAC3, NDUFB6, MAT2B, XPO1, CD151, GPSM2, ECHS1, INPP1, ARF5, CETN2,
UBR7, GPD1L, HYAL2, FLOT2, KIF11, MCMBP, BCS1L, CETN3, IARS1, RBBP4, COQ9, ZNF32, LRRC20, LRP10, MTHFD1, PFKP, BRD3, MECR, ORMDL2, GTF2H5, HLA-DRB4, RACGAP1, MRPS27, FAM216A, BDH1,
MTIF2, JPT1, PPP1CA, INPP5A, RNF220, TKT, ICAM3, LANCL1, ICMT, PSMA4, FOXM1, TMEM50A, ATP5IF1, ERLIN1, WDR12, AKAP11, RWDD2B, MINDY1, ESYT1, RMI1, NT5C, GSTA4, SLK, MSL1, PITX1,
KYAT3, PON2, ILK, OXSM, GTPBP6, TXNDC9, FERMT1, DNPH1, NEK2, ACO1, ATP5MC1, ITGB1BP1, MKI67, MIS18A, ELAC2, LYSET, SETD1A, HSD17B10, HACD1, PER1, TINF2, RXYLT1, TWF2, CUTC, RABGGTA,
DAG1, ALDH3A1, IRAK1, LSM7, TAX1BP3, KANSL1, POGLUT1, IPO4, MPZL1, PEF1, DARS2, MEMO1, SLC25A13, CDK2AP1, CKAP5, GRAMD4, ABR, DNAJA3, PALB2, RMDN1, CBR3, RPP40, NDUFS1, HINT1, TUBGCP4,
F8A2, DYNC1I2, PCBP4, GATD3, ANXA3, TIMM17B, NDUFA8, NHP2, SUCLG2, ADRB2, CBX3, ELAVL1, GIPC1, GTPBP8, RHOA, APEX1, LAMC1, LAMA5, TMEM106C, KIF23, ENTPD6, DENR, RPH3AL, MTMR11, PPP3CB,
GMPR2, AK4, KYAT1, NDUFS8, NPR2, PUM2, CABIN1, SEC23A, CSTA, ZNF76, ABHD14A, S100A10, RBMX, SMYD5, GGH, MRPS15, ALDH18A1, ATMIN, SERPINB3, MYCBP, MMS19, LARP1, BCKDK, MRPS33, HOXA10,
WDR41, DDX50, TRIOBP, FASN, FLNA, CIRBP, TMEM14A, SCRN1, KRT6A, MPST, HAX1, TIMM13, DCLRE1A, COPZ1, PEX10, CAPZA2, TGFBI, DNAJC9, COQ4, SLC25A40, FASTKD3, TPX2, GLB1, HDAC1, POLA1,
ASCC3, GTSE1, TTC31, AKR1B1, XPO6, NOLC1, FAAP100, RRP1B, RAN, IMPDH2, URM1, TNFRSF10B, PHB1, ZNF783, CHPT1, NCAPG2, SUPT16H, MRPL17, TRAF5, CLPP, BLMH, EGFR, PRNP, GGCT, RTRAF,
SPG21, BOLA2B, RNPS1, CSE1L, GYS1, RHOT1, VPS26A, MRS2, PSIP1, HEATR3, DYNC1H1, POLA2, MELK, ERBB2, CDK6, SSH3, PRCP, CD34, EI24, NHERF1, RPRD1A, PPP1R26, PTPN3, CEP170B, DNAJC15,
KAT2A, ETV4, ADORA2B, S100A14, ATP1A4, FHIP2B, RNF187, COPS7A, BABAM2, SPDL1, WDR1, MRPL42, FZD6, EHBP1, NAT10, FKTN, LMNB1, PGAM4, MRPL39, ANP32E, PMF1-BGLAP, P2RY2, PRMT1, TCOF1, ENTREP3,
GADD45GIP1, CTPS1, POLD4, SACS, SERPINB6, EMC9, GRK6, PHF2, PUS7, ISOC2, VPS35, MAEA, GTF3A, HSD17B12, BCR, NEDD8, PRPSAP2, SERPINE2, TOP2B, CD46, EPHB2, SYNE2, FBXL2, TRIM22, SCMH1,
SMPD2, GALT, UCHL5, SLC17A9, XPO7, CCNI, ALDH9A1, NARS2, UBL4A, MFF, C1GALT1C1, ARPC1A, ZDHHC24, STOM, UBE2E1, REEP5, ATP5F1C, IFITM3, POP5, ASH2L, PEBP1, SDHC, TRIM6-TRIM34, RBKS, THTPA,
MCRS1, MNAT1, FKBP5, CST3, NDUFAF3, GOT2, NUDT18, DYNLL1, PRKAR1A, SLURP1, UNG, SPINT2, ORAI3, GMDS, ADD1, CAVIN2, AUH, SSNA1, TXN2, LSM5, UBA7, PHF11, ARL6IP5, DHTKD1, NDUFA3,
GSAP, SLC39A4, UBE2S, TXNRD3, METTL9, GPN1, PTGES, TCERG1, BRCC3, CARM1, ACSF2, SKAP2, SLC25A12, CDK2, SNUPN, SNRPA, MPV17, NCAPD3, USF2, TMEM38B, TRPC4AP, DPY19L4, G6PC3, LDLRAP1, RPL26L1,
ANXA8L1, ACTR10, GRHPR, PDCD5, PURA, ACADM, TIMM8B, CTDSPL, SPTLC1, HOMER2, PGRMC1, CDC7, RPL36, TIMCC, BUB3, HACL2, STAT6, RARRES1, PHGDH, PTCD3, SPC25, MRPS35, VDAC1, PCNP, PPP1R14B,
RPL36AL, SCCPDH, SKIC3, TMED3, LY75-CD302, GALNT11, TM9SF1, NDUFS7, UBA3, GMPPB, FANCI, MRPL23, CENPX, CYREN, NOP14, RCC1, THG1L, NPLOC4, ATIC, WDR11, HPRT1, ECT2, CHSY1, SLC38A6, RBFA,
AP2B1, NDRG3, DHFR, CRLF3, NDUFAF4, BAHCC1, GOLPH3, SF3B3, KRT81, POLR3K, NLRP2B, MCTS1, DVL1, MGAT4B, WDR43, POT1, EIF6, RFC2, KRCC1, PTK6, MAGI1, SLC35H1, FXYD5, TRIM28, SLC35A3,
PRC1, NDUFC1, TM2D3, F3, NOP16, FAM168B, TBC1D16, SUCLA2, LAD1, POGK, SEPHS1, RBBP7, RNF130, CSTF3, NDC1, DYNLRB1, HARS1, EEF1E1, VPS28, ELP4, KIF15, NDUFA7, UNC13B, SLTM, GDE1,
IFRD2, BUD23, CRYBG1, TUBA4A, KRT17, SRMS, HSPA14, ENOPH1, DNAAF5, AKR1B10, IFITM2, PTMA, SYNM, DES, SLC26A2, SH3TC1, PDGFC, TTC12, STK11, ERMP1, HMGN1, AQP3, WASHC4, UBE2V2, PIGF,
PORCN, FASTK, ALS2CL, MICU2, ADCY7, SHCBP1, TAGLN2, GCFC2, APOBEC3C, NCOA6, ATP1B3, DENND10, CCT4, ENDOG, MZT2A, VDAC3, MAN1B1, ZWINT, PROM1, SLC38A10, TACC2, PTTG1, CTNNBIP1, NAGPA, HRAS,
TYRP1, HNRNPA2B1, CAPNS1, CPVL, UNC93B1, GPX3, ZFYVE21, GART, ALDH3B1, KIAA0586, GALNT2, PDCD6IP, RHOT2, DOCK1, PYCR1, CCDC92, DBF4, DEK, PAXIP1, HS2ST1, RPS6KA3, ITGA6, SEPTIN10, ALG5, CCNB1IP1,
AHNAK2, TEX264, TRAP1, PYGB, HNRNPAB, SPAG5, KIF18B, EPHB4, FOCAD, PPA1, SLC2A6, SELENOW, ACOT9, SEPTIN8, BIRC2, HNRNPF, ANP32A, ATRIP, MXRA7, BST2, NUP210, FAM3A, CENPU, POLE, NELFCD,
BLTP2, VOPP1, PSMD8, DYNLT3, FBXW4, GATB, DMTN, PNKP, SLC5A6, THAP4, BICD2, ASPSCR1, TYR, NCOA1, CDC25C, HSD17B7, UBE2G2, CNPY2, LGALS7B, SRSF6, LSM4, TZMP1, CA12, RWDD1, TUSC3
